# MGS1496 Murine vast lat muscle Prader Willi syndrome imprinting center deletion PWS IC del v WT GSE41759

Organism: Mus musculus
Source: Enrichr library SysMyo Muscle Gene Sets
Set type: genes differentially expressed in disease samples or models against controls
Resource: http://sys-myo.rhcloud.com/

Down-regulated or lower (8):
RP23-281H4.12, As3mt, Ndn, Homer2, Rcan2, Snrpn, Ciart, Tgfb3

Study: GSE41759
